Darolutamide_LS 180
Homo sapiens, Harmonizome dataset Tahoe Therapeutics Tahoe 100M Perturbation Atlas

Darolutamide perturbation in LS 180 cell line (Tahoe Therapeutics)

Set type: drug perturbation
Association: gene-drug perturbation associations by differential expression of gene following drug perturbation
Measurement: gene expression by RNA-seq

Increased expression (100):
EZR HSP90AB1 TXNIP PABPC1 LDHA SPTBN1 DSPP LMO7 HSPA5 PGK1 FTH1 FAM13A RBPJ GOLGA4 PTMA HSPD1 ENO1 PCBP2 KIF5B ANXA1 P4HA1 KDM3A TTC3 ITGA6 NPM1
LOC102724023 MLEC RBM39 TNFRSF10B RNF145 DDIT4 EREG KMT2E EIF1 FAT1 EEF2 HSP90B1 ARL6IP1 ESYT2 YWHAZ DSCAM GFPT1 ERRFI1 FOS GARS1 HNRNPA1 CTNNB1 MBNL2 CALR PPP2R2A
VEGFA TPD52 FHIP1A RAB1A WAC ZNF292 WDR45B OGA SLC12A2 BIRC6 EMP1 TAF1D AREG KTN1 ZC3H11A DHX15 SRRM1 TNFRSF21 EPCAM MED13L CLCN3 GDF15 EPS8 CCNY MED13
ATP2B1 NCOR1 RAD21 NAP1L1 ANXA2 TES RSRC2 MATR3 ZFC3H1 PSME4 EIF4A2 ATF4 BNIP3L CSNK1A1 YTHDC1 SF3B1 RHPN2 RLF AFF1 KDM2A PICALM ZFAND3 PRRC2C NCKAP1 HSPA9

Decreased expression (100):
CD55 NPSR1 TPT1 NALF1 ONECUT3 RPL35A VCL MUC5AC IMMP2L ANTXR2 GMDS TNS4 FHIT RPLP1 ACTG1 RPL34 CEMIP RPL9 RAD51B PDE4D GRIN2B PHLDA1 IER3 RPS8 AHNAK
SAMD5 TMSB10 CCSER1 EGFR FRMD5 MUC6 PRSS3 SLC35F3 PALLD CADPS ZBTB20 SH3D19 ALCAM RPS24 HMGB1 RPS29 MYO1D F3 EIF4G3 MAML3 NAALADL2 GPHN MYO1E PTPRK TAS2R14
TMEM45B TFF1 RPS19 ITGB4 MAML2 RPS21 SMYD3 RPL27 MECOM NRXN3 RPL23 RPS27A RPL36 RPS25 UQCRB MGST1 TRAPPC9 MUC17 RPLP2 SNTB1 THSD4 SLCO1B3-SLCO1B7 ARHGAP6 CYP3A5 EXOC4
EXT1 MTAP PTPRG VDR MUC5B RPL31 RPS10 EGR1 PTPRB RAB10 ACTN4 RPL26 RPL37A SPIDR FOXP2 B4GALNT3 ITPR2 RNF217 DLGAP1 CCND1 FBXL17 TPM1 ITGA2 HSP90AA1 AHCYL2
